Organism: Homo sapiens
Source: Enrichr library L1000 Kinase and GPCR Perturbations
Set type: genes differentially expressed after knockdown, knockout, mutation or overexpression of the named gene
Resource: https://clue.io/

Up-regulated or higher (300):
AAMP, ABR, ABRAXAS2, ACAN, ACSBG1, ACTR2, ADAM30, ADAMTS9, ADARB2, ADPRH, ALOX12B, AMPH, ANGPTL7, ANKHD1, APBA3, ARF6, ARFIP2, ARHGEF3, ARMH3, ARR3, ARVCF, ASPH, ATG2B, ATP10A, ATP1A3,
ATP2B1, AVPR1B, B9D2, BAIAP2, BAZ1B, BRD3OS, BRF1, BRSK2, BTBD7, BTNL2, BTRC, C11orf16, C22orf31, C4BPB, CA5A, CALCOCO1, CALM1, CAPN5, CASZ1, CBL, CBLB, CCDC40, CCDC82, CCDC9, CDH22,
CDK13, CDKN1A, CFAP74, CHAD, CHIA, CLEC16A, COL11A1, CRB1, CSNK1A1, CSPG5, CSPP1, CXCR5, CXXC1, DCLK2, DDIT4, DLG4, DLGAP2, DMP1, DOCK3, DRC4, DRD2, DRD4, DTX2P1-UPK3BP1-PMS2P11, DUOX2, DUSP4,
DUX4L8, DYRK1B, EIF4H, ELMO3, ELOVL5, ENTPD3, EPM2A, EPN2, ERICH1, FAIM, FAM131A, FBXL18, FBXW11, FCAR, FKBP15, FLJ22184, FOXN3, G3BP1, GABRA2, GABRD, GAL, GATA2, GFRA3, GMEB2, GNRH2,
GPR39, GPR6, GRM3, GUCY1A2, H2AC13, H4C4, HNRNPU, HOXC8, HRH3, HSP90AA1, HTR1A, HTR1E, IDS, IL18BP, INSIG1, INSIG2, IRF3, ITIH2, KANSL3, KAZN, KCNA2, KCNAB1, KCNIP2, KCNJ14, KCNJ9,
KCNQ2, KCTD7, KDELR1, KIF17, KIF5B, KLF10, KLF17P1, KMT2D, KRT38, LCMT2, LCN1, LDLR, LDLRAD4, LINC00115, LINC00574, LOC100507619, LOC730227, LRRC37A3, LSS, LYPLA2P1, MAGEF1, MAP2K6, MAP2K7, MAP7D1, MAPK7,
MARCO, MC1R, MEIS3P1, MIA, MINDY3, MIS12, MPST, MTERF1, MYBPC3, N4BP1, NBEAL2, NFATC4, NFKB2, NOCT, NOVA2, NPDC1, NPFF, NPPB, NR2E1, NUDT18, NUMA1, NXPH4, OPCML, OPRL1, OR2H2,
OSBPL2, PABPC3, PAX7, PCDHA5, PDE1C, PDE6A, PDGFA, PDX1, PFKFB4, PFKL, PHC2, PHGDH, PHKB, PIK3C2B, PIP4K2B, PITPNM1, PLA2G2F, PLCE1, PLEKHA8P1, PLPP2, PNMA2, POLG, POU2F2, PPIEL, PRDM16,
PRR5, PTPN13, PVT1, R3HDM1, R3HDM2, RAB23, RALGDS, RARA, RASGRP2, RFX1, RGR, RGS9, RIPK1, RNASE3, RNF126P1, RNF25, RPS2P45, RPS9, RSPH6A, RUNX1, RXFP3, SAFB, SBNO2, SCAMP4, SCAND2P,
SCARA3, SERPINB10, SERPINB8, SETDB1, SEZ6L, SGPL1, SIAH1, SIGLEC6, SIK3, SLC15A2, SLC16A8, SLC26A1, SLC2A6, SLC6A9, SLC8A1, SLC8B1, SLC9A1, SNAI1, SNAPC3, SNRPB2, SNX16, SORBS3, SPAG8, SPIDR, SPP1,
SSUH2, ST6GALNAC2, SUPT16H, SYNGR3, TADA3, TBC1D10B, TBX19, TCEAL1, TCF12, TERT, TEX13A, THRAP3, TMEM164, TMEM53, TMEM94, TNFSF11, TNNT2, TOMM70, TRADD, TRIM25, TRIO, TRIOBP, TRPC7, TTLL5, TTPAL,
TUBA4B, TUBB1, TXN, UBAP2L, UBE2A, UBE2Z, UNC45A, UNC5B, VPS13D, VPS35, VWA7, WARS2, WDR55, WWP2, YEATS2, ZCCHC14, ZER1, ZFR2, ZFYVE21, ZMYND10, ZNF135, ZNF282, ZNF335, ZNF337, ZNF562

Down-regulated or lower (300):
UBE3A, GNAT1, USH2A, MAU2, RFX3, CACNG1, AKIRIN2-AS1, SPHK2, DHODH, GHRH, ASB9, TUBAL3, SOX13, CTSL, TMEM242, PDE6D, PKD1L1-AS1, GSTCD, MYO3A, RPN1, COLEC10, SAGE1, FBXL6, ZNF215, ENOPH1,
PCDH11Y, RPS15, MYH2, OGFOD2, LCOR, PMS2P3, RPL23, CCNB2, ZFAND5, KIF2C, HBBP1, BAD, XRCC3, TNNT3, GCAT, MGAT4C, ARHGAP15, ADAM2, CARTPT, CPSF6, PRPF31, WSCD1, OPA1, IVL, TTI2,
LILRB5, GFPT2, CRYBB2P1, TIMELESS, CENPM, NIPA2, DDX23, PNLIPRP1, PITX2, MIEF1, PPP2R2D, SIRT5, CD36, GPR137, GUCY2F, HIF1AN, LRP8, CLEC4E, PPAT, GUCA1B, CRYGB, CSTF1, CLDN6, TSPAN4, EIF1AX,
ZKSCAN4, CKM, MAD2L1BP, PTDSS2, EEF1B2, TTN, CHAF1A, TSFM, TAF1A, YIPF1, INSL4, ANKS1B, PPIAL4A, RIPK2, TSR3, NRTN, LRRC14, NOL6, ADAMTS7, GAGE1, PSMC2, ARMCX2, DDI2, CAMKMT, CASS4,
SCAP, CDS1, BLVRA, YKT6, SMIM8, SCLY, COA7, DHX34, MSH6, ZWINT, PLA2G6, TSSK2, RIOK2, ANKRD46, GSPT2, KLF1, RAD51AP1, CBLC, APOO, COPS7B, PTCD3, PSMC1, RPL21, WRNIP1, MECR,
VWA8, SLC66A1, AIRIM, PAX3, COG2, HMGA1, FHL2, CRYGA, LBR, PGAP6, MBL1P, PRDM9, ITGB5, EXOC6B, FAAP100, ZBTB14, ECEL1, RHBDD3, GALK2, COX8A, HSPA8, CXCR6, LCP2, CTSA, CZIB,
CCHCR1, RPLP0, TMEM184C, HTR1F, TFAM, CDKAL1, PPP4R2, TRMT1, PTPN3, MRTO4, CYLC1, ZNF221, RAD54L, APPBP2, PDXK, DAP, CPA2, PDE6B, VPS33A, AUNIP, RPL37, SLC28A2, SNTB2, NEFM, TCERG1,
TADA2A, KCTD9, MYNN, ROPN1B, IFRD2, ALK, TAS2R16, HTR2C, FASLG, COX10, TIMM22, FSCN3, KPNA3, SDHB, TRAF3, GYPE, ZNF507, MAN1A2, KIDINS220, RAD54L2, TNIP3, RWDD2A, SMARCE1, SP4, KLRC4,
YIPF6, EXOSC10, TMED5, ADCY10, TGS1, HOXA2, ALG13, GINS3, TCTN1, THAP10, HCN4, PRUNE1, RPL7A, BIRC5, PODXL2, DUSP13B, TSSC4, HPN, NKAPD1, ZPBP, ANGEL2, HERC3, ACAP2, CENPE, CRYBB1,
CDC20, C1orf35, NUP85, DHX30, ABCA4, ATF6, FBXO22, NUBPL, RABGGTB, TIMM44, WDHD1, MSR1, NSUN7, MTOR, CHTOP, IFNA10, KPNA2, GTF2F2, MYO19, ZNF706, ZNF767P, ANTXR1, AMPD2, STIM1, CCNB1,
P2RX6, KRT13, PPIA, MORC1, TDRD3, NLGN1, IL3, NAA11, GRIK4, RPL27, PPP2R5A, GSG1, ZSCAN26, SOCS2, CDK10, ACRV1, ADAMTS20, LSM12, CRLF3, WDR41, LSM3, PGP, EXOG, TRMT61A, MAN2C1,
QTRT2, RPS6KA6, DEGS1, LFNG, CLUHP3, BLZF1, AHCYL1, RPS6, GABRP, EEF1G, TDP2, MTMR6, TERF1, GPT, FOXE3, CDK4, TRPM4, ERCC8, SIL1, MRPS16, RBM41, PNLIP, VPS28, MCM10, PHLPP2

Gene set: MRGPRX4 knockdown 96h PC3
